# TOX3

Organism: Homo sapiens
Source: Harmonizome dataset CM4AI KOLF21J CRISPRi Gene Perturbation Atlas
Set type: gene perturbation
Association: gene-gene perturbation associations by differential expression of gene A following perturbation of gene B
Measurement: gene expression by RNA-seq

Increased expression (244):
CTXN2, GZMM, POPDC2, SLC2A5, OR1C1, MUSK, PKD1L1, NPPA, SFRP4, TNFRSF19, SCNN1D, TPPP2, MAGEA12, CCDC38, CCNI2, PLN, RIIAD1, GOLGA8M, REELD1, TRIM50, CORO6, TAS2R19, CACNG3, CARNS1, LPAR5,
PRR29, DKK2, FGL1, DUSP10, TSGA13, USP26, TNFSF14, TRIM15, CHRNG, SCN2B, IGFL2, ENTHD1, CD14, PDYN, CYP2E1, BTC, SLC6A1, VSTM2A, SPEM1, CERKL, OC90, GNG13, MUC20, CRYGC, STOML1,
PRDM13, CD68, LRRC10B, CACNG1, GJB1, GPHB5, PDE7B, PLCH2, TAS2R1, MYOM3, TRIM77, TRPV3, TRIM42, PLEK, TEX53, MIOX, WNT16, ZNF705D, KL, PRDM7, NDP, HAL, TAS1R1, IL7R, BDKRB2,
WDR64, SMLR1, ACP4, PPDPFL, CFAP206, RNF227, SMIM41, H1-6, BEND2, LTB4R2, PDF, PGA5, MS4A13, INSRR, CIMIP2C, C4orf17, GGT5, FPR1, HNF4A, PIGZ, SRL, NDRG1, TMPRSS11D, CLEC3A, CD48,
LIX1, TOM1, APOBEC4, RNF113B, MIP, TLR7, IL4, CXCL11, MSX2, NR1I3, CST11, PTGS2, TP53AIP1, LMOD2, KLF2, ERICH6B, INHA, SULT2A1, APOC4, TTC9B, PCDHGA2, MS4A8, CDHR5, CXCR5, CCDC154,
KRTAP5-11, ARHGAP20, RFX4, EDN3, CEBPE, CSTA, EFCAB9, C11orf91, C8orf89, IGF2, NCR3, CTRB1, PLCD4, HMGB4, ORM2, OR13G1, PHGR1, KCNA3, MEIS2, PENK, NT5C1B, SPATA9, CHRNA6, TBX2, PTPN20,
RBBP8NL, C7orf33, LY9, PRH2, OTOP2, CSHL1, MBOAT4, POTEI, CEACAM21, STMND1, CARD6, EPO, AHSG, ZPLD1, PTPN7, ARGFX, APOL3, TBC1D21, EBI3, EPN3, ABHD1, BTBD19, PODN, GPT, FCN1,
NMUR2, ELANE, APOBEC2, TBC1D23, MGAT3, ITGA2B, CARD11, PRDM6, HMGB2, MED6, CHCHD7, PPM1D, FLVCR2, PSME2, HSD17B3, PCDHGC3, MSR1, JMJD4, ZCWPW2, ATP6V1F, BCL7B, VWC2L, MAPK8IP2, GMFG, PRMT2IP,
H3C12, LMBRD1, ATP8B3, RPTOR, SNX24, VAMP2, MUC19, USP13, RCCD1, SMARCC2, ATXN7L1, CES4A, RPE, RPS27, KCNJ10, CRAMP1, SLC35F3, B2M, GLO1, MCM10, SMARCA4, FGFR4, MARS1, DUSP18, TMEM205,
CDH11, NUP93, TOX2, EGFL6, PGLS, UBE2Z, LPCAT1, PTEN, C1S, SIPA1L2, TUT7, RPL6, RAB5IF, PITPNM2, MGAT4B, DTL, ZNF780A, SLC48A1, ATP1B3

Decreased expression (101):
- FUT4 (fucosyltransferase 4)
- IQCJ (IQ motif containing J)
- SYCP2 (synaptonemal complex protein 2)
- POLR1B (RNA polymerase I subunit B)
- RASGRF1 (Ras protein specific guanine nucleotide releasing factor 1)
- PDE6C (phosphodiesterase 6C)
- SPATA32 (spermatogenesis associated 32)
- BCKDHA (branched chain keto acid dehydrogenase E1 subunit alpha)
- DGLUCY (D-glutamate cyclase)
- PCDHGA11 (protocadherin gamma subfamily A, 11)
- GYPE (glycophorin E (MNS blood group))
- PHF24 (PHD finger protein 24)
- MYL10 (myosin light chain 10)
- APOL6 (apolipoprotein L6)
- RSPH10B2 (radial spoke head 10 homolog B2)
- MISP3 (MISP family member 3)
- AKNAD1 (AKNA domain containing 1)
- KCNE1 (potassium voltage-gated channel subfamily E regulatory subunit 1)
- CFAP126 (cilia and flagella associated protein 126)
- ALOX12 (arachidonate 12-lipoxygenase, 12S type)
- LRRC8C-DT (LRRC8C divergent transcript)
- CTSK (cathepsin K)
- PLSCR2 (phospholipid scramblase 2)
- CPB2 (carboxypeptidase B2)
- AVP (arginine vasopressin)
- PCDHGB3 (protocadherin gamma subfamily B, 3)
- TEKT5 (tektin 5)
- P2RY13 (purinergic receptor P2Y13)
- SGCA (sarcoglycan alpha)
- TMPRSS7 (transmembrane serine protease 7)
- DNAI3 (dynein axonemal intermediate chain 3)
- LTBP4 (latent transforming growth factor beta binding protein 4)
- TCTN2 (tectonic family member 2)
- GPX1 (glutathione peroxidase 1)
- SKIC3 (SKI3 subunit of superkiller complex)
- KLHDC10 (kelch domain containing 10)
- OXTR (oxytocin receptor)
- PLEKHG6 (pleckstrin homology and RhoGEF domain containing G6)
- GSPT2 (G1 to S phase transition 2)
- TMX2 (thioredoxin related transmembrane protein 2)
- C19orf18 (chromosome 19 open reading frame 18)
- CMC4 (C-X9-C motif containing 4)
- PHACTR2 (phosphatase and actin regulator 2)
- CACNG5 (calcium voltage-gated channel auxiliary subunit gamma 5)
- SLCO1B1 (solute carrier organic anion transporter family member 1B1)
- CAP2 (cyclase associated actin cytoskeleton regulatory protein 2)
- TMEM278 (transmembrane protein 278)
- DNAJB7 (DnaJ heat shock protein family (Hsp40) member B7)
- IFT52 (intraflagellar transport 52)
- PLPP3 (phospholipid phosphatase 3)
- LYST (lysosomal trafficking regulator)
- KLHL32 (kelch like family member 32)
- TRIM27 (tripartite motif containing 27)
- OTUB2 (OTU deubiquitinase, ubiquitin aldehyde binding 2)
- RGS5 (regulator of G protein signaling 5)
- AURKA (aurora kinase A)
- RASL12 (RAS like family 12)
- SLC5A2 (solute carrier family 5 member 2)
- KDM6B (lysine demethylase 6B)
- TSPOAP1 (TSPO associated protein 1)
- GLI1 (GLI family zinc finger 1)
- NFE2L1 (NFE2 like bZIP transcription factor 1)
- PLEKHD1 (pleckstrin homology and coiled-coil domain containing D1)
- AMOT (angiomotin)
- BBS5 (Bardet-Biedl syndrome 5)
- USP24 (ubiquitin specific peptidase 24)
- DSCAM (DS cell adhesion molecule)
- GDPD1 (glycerophosphodiester phosphodiesterase domain containing 1)
- RARS2 (arginyl-tRNA synthetase 2, mitochondrial)
- FER (FER tyrosine kinase)
- ZNF227 (zinc finger protein 227)
- RFXAP (regulatory factor X associated protein)
- TRAM2 (translocation associated membrane protein 2)
- RGPD5 (RANBP2 like and GRIP domain containing 5)
- PRPF18 (pre-mRNA processing factor 18)
- TMT1B (thiol methyltransferase 1B)
- IFNAR2 (interferon alpha and beta receptor subunit 2)
- EPHA3 (EPH receptor A3)
- HRK (harakiri, BCL2 interacting protein)
- FAM216A (family with sequence similarity 216 member A)
- ARMC2 (armadillo repeat containing 2)
- IWS1 (interacts with SUPT6H, CTD assembly factor 1)
- ALDH1B1 (aldehyde dehydrogenase 1 family member B1)
- RAB2A (RAB2A, member RAS oncogene family)
- MSL1 (MSL complex subunit 1)
- TOPORS (TOP1 binding arginine/serine rich protein, E3 ubiquitin ligase)
- METRN (meteorin, glial cell differentiation regulator)
- UFC1 (ubiquitin-fold modifier conjugating enzyme 1)
- CD9 (CD9 molecule)
- PRRG2 (proline rich and Gla domain 2)
- DST (dystonin)
- RAB13 (RAB13, member RAS oncogene family)
- SOAT1 (sterol O-acyltransferase 1)
- CHCHD6 (coiled-coil-helix-coiled-coil-helix domain containing 6)
- SGPP1 (sphingosine-1-phosphate phosphatase 1)
- SPIN3 (spindlin family member 3)
- RPGRIP1 (RPGR interacting protein 1)
- BBS12 (Bardet-Biedl syndrome 12)
- UBASH3B (ubiquitin associated and SH3 domain containing B)
- SIRT3 (sirtuin 3)
- MT1F (metallothionein 1F)
